Organism: Homo sapiens
Source: Enrichr library LINCS L1000 Chem Pert
Set type: genes differentially expressed after treatment with a drug or compound
Resource: https://clue.io/

Up-regulated or higher (52):
- ABCB6 (ATP binding cassette subfamily B member 6 (LAN blood group))
- ABHD6 (abhydrolase domain containing 6, acylglycerol lipase)
- AOX1 (aldehyde oxidase 1)
- APOBEC3A (apolipoprotein B mRNA editing enzyme catalytic subunit 3A)
- APOF (apolipoprotein F)
- ATP2B3 (ATPase plasma membrane Ca2+ transporting 3)
- BTF3P11 (basic transcription factor 3 pseudogene 11)
- CAST (calpastatin)
- CCKBR (cholecystokinin B receptor)
- CCND2 (cyclin D2)
- CDC42EP1 (CDC42 effector protein 1)
- CDH3 (cadherin 3)
- CEP76 (centrosomal protein 76)
- CPD (carboxypeptidase D)
- CTNNA3 (catenin alpha 3)
- CTNNAL1 (catenin alpha like 1)
- CYLD (CYLD lysine 63 deubiquitinase)
- CYP2E1 (cytochrome P450 family 2 subfamily E member 1)
- DBI (diazepam binding inhibitor, acyl-CoA binding protein)
- FSD1 (fibronectin type III and SPRY domain containing 1)
- HUNK (hormonally up-regulated Neu-associated kinase)
- HUS1 (HUS1 checkpoint clamp component)
- IFNAR1 (interferon alpha and beta receptor subunit 1)
- IGHM (immunoglobulin heavy constant mu)
- IL6ST (interleukin 6 cytokine family signal transducer)
- IQGAP1 (IQ motif containing GTPase activating protein 1)
- ITCH (itchy E3 ubiquitin protein ligase)
- ITGA4 (integrin subunit alpha 4)
- KCNA3 (potassium voltage-gated channel subfamily A member 3)
- KCND3 (potassium voltage-gated channel subfamily D member 3)
- KERA (keratocan)
- LGALS8 (galectin 8)
- MAB21L1 (mab-21 like 1)
- MAP4K5 (mitogen-activated protein kinase kinase kinase kinase 5)
- MPZL1 (myelin protein zero like 1)
- NFKBIE (NFKB inhibitor epsilon)
- PAX4 (paired box 4)
- PDLIM4 (PDZ and LIM domain 4)
- PGGT1B (protein geranylgeranyltransferase type I subunit beta)
- PKLR (pyruvate kinase L/R)
- PRPF18 (pre-mRNA processing factor 18)
- PSG3 (pregnancy specific beta-1-glycoprotein 3)
- PTMA (prothymosin alpha)
- RACGAP1 (Rac GTPase activating protein 1)
- SIGLEC8 (sialic acid binding Ig like lectin 8)
- SLC27A3 (solute carrier family 27 member 3)
- SPICE1 (spindle and centriole associated protein 1)
- SYNRG (synergin gamma)
- TAFAZZIN (tafazzin, phospholipid-lysophospholipid transacylase)
- TBC1D1 (TBC1 domain family member 1)
- TJAP1 (tight junction associated protein 1)
- YME1L1 (YME1 like 1 ATPase)

Down-regulated or lower (31):
- ABCA5 (ATP binding cassette subfamily A member 5)
- AKR1C1 (aldo-keto reductase family 1 member C1)
- ARFGEF1 (ARF guanine nucleotide exchange factor 1)
- ARHGAP25 (Rho GTPase activating protein 25)
- ASAP3 (ArfGAP with SH3 domain, ankyrin repeat and PH domain 3)
- ATP2B1 (ATPase plasma membrane Ca2+ transporting 1)
- BABAM2 (BRISC and BRCA1 A complex member 2)
- BBX (BBX high mobility group box domain containing)
- BEND5 (BEN domain containing 5)
- CACNB1 (calcium voltage-gated channel auxiliary subunit beta 1)
- CASP10 (caspase 10)
- CD6 (CD6 molecule)
- CEP135 (centrosomal protein 135)
- CIB2 (calcium and integrin binding family member 2)
- CLDN7 (claudin 7)
- COMMD4 (COMM domain containing 4)
- CYP2A6 (cytochrome P450 family 2 subfamily A member 6)
- DHRS2 (dehydrogenase/reductase 2)
- DNAL4 (dynein axonemal light chain 4)
- ESRP2 (epithelial splicing regulatory protein 2)
- ESRRA (estrogen related receptor alpha)
- ETHE1 (ETHE1 persulfide dioxygenase)
- GABRA4 (gamma-aminobutyric acid type A receptor subunit alpha4)
- GOLGB1 (golgin B1)
- MBNL1 (muscleblind like splicing regulator 1)
- ZNF783 (zinc finger protein 783)
- ZNF821 (zinc finger protein 821)
- ZNF83 (zinc finger protein 83)
- ZNF862 (zinc finger protein 862)
- ZNF91 (zinc finger protein 91)
- ZNHIT2 (zinc finger HIT-type containing 2)

Set: CPC003 HCC515 24H-canrenoic acid potassium salt-10.0
